Organism: Homo sapiens
Source: Harmonizome dataset LINCS L1000 CMAP Signatures of Differentially Expressed Genes for Small Molecules
Set type: small molecule perturbation
Association: gene-small molecule associations by differential expression of gene following small molecule perturbation
Measurement: gene expression by L1000 assay

Increased expression (64):
1060P11.3, ARMCX1, ARNT2, BASP1, BIRC3, BMP2, CAV1, CAV2, CCL20, CCN2, CDH1, CDKN1A, CLIC4, CXCL1, CXCL2, CXCL3, CXCL8, CXCR4, DDIT4, DIPK1A, DUSP1, EZR, F3, FGFR2, FZD5,
GADD45A, GLIPR1, GPM6B, H1-2, H2BC12, H2BC5, HIC2, HSD17B6, IGL, JCHAIN, JUN, KRT14, KRT17, MAFF, MSLN, MT1E, NELL2, NR4A3, OSBPL10, PDGFC, PFKFB3, PIK3CA, PLEKHA5, PMAIP1, PTPRK,
RAPGEF2, RGS1, SCG5, SEC14L1, SEC62, SERINC5, SLAMF7, SLC39A8, SOCS2, SRGN, THBS1, TUBA1A, TUBB6, ZNF91

Decreased expression (59):
SLC5A6, TM4SF1, GPX2, RFC2, PSPH, PIK3C2B, DPT, ADD3, SULF1, CPD, NFIB, MCM3, SVIL, F5, ANO1, TOPBP1, GSTA4, PCLAF, MCM7, CHEK2, VCAN, ETV1, SMAD1, COL1A1, LY6E,
MCM2, CDK1, LUM, LIG1, MSH6, MTHFD1, PRDX3, UBE2C, BLMH, TOP2A, COL3A1, UBE2A, IDH2, B3GNT1, DCN, TOMM70, TSEN2, MXRA5, ALDH3A2, IFIT1, NRN1, RHOBTB3, HMGA2, ACO1, RNF128,
UCP2, ANK3, TFAP2B, MCM5, HADH, HOXC10, MCM6, GNPDA1, COL1A2

Gene set: BRD-A22783572_Vinblastine sulfate_PC3_24.0_h_10.0_um
